Set: AB-78-RM53_1uM
Species: Homo sapiens
Database: Harmonizome dataset NIBR DRUG-seq U2OS MoA Box Gene Expression Profiles
Description: Dose=1uM, Nifedipine, Calcium Channel Blockers;Antioxidants targeting CACNA1C, CACNA1D, CACNA1S, CACNA1H, CACNA1E, CACNA1A, CACNB1, CACNB4, CACNG1 (Novartis, 4485)
Link: https://pubchem.ncbi.nlm.nih.gov/compound/4485
Set type: drug perturbation
Association: gene-drug perturbation associations by differential expression of gene following drug perturbation
Measurement: gene expression by RNA-seq

Increased expression (2):
- RPL18A (ribosomal protein L18a)
- RPL28 (ribosomal protein L28)
